Organism: Homo sapiens
Source: CM4AI KOLF21J CRISPRi Gene Perturbation Atlas, Harmonizome

Up-regulated genes (212):
LY6G5C, GRK1, PTCD2, GJB3, PDCD1, BIN2, CELF6, CEBPE, OPALIN, SYT15, COX7A1, SFI1, TMEM225B, FGFR1, PAX6, SPAG17, OR13A1, VGLL2, DACH2, PAGE2B, ABRA, SRPK2, NR2C2, OR2T8, CMTM4,
GOLGA6D, UGT1A1, CYTH4, AMER3, EIF4E1B, TAS2R10, CRYBB2, EXOC3L1, FAM246C, APOC2, P2RY2, ASB4, GRIN1, MYLK2, OR2AJ1, SPRR2F, PPM1B, HBG2, SYCP2, BOLA3, HES3, LLGL1, PRRT1B, HOPX, TMEM216,
ODAPH, CTRB2, ARMCX5-GPRASP2, KRT23, TAF1L, ERLN, CH25H, ZDHHC1, WFDC9, MBOAT4, CALHM3, ARL5C, RIMS1, PIP, KCNK9, DEFB1, NME5, SOX1, SH2D1B, OCSTAMP, OR2L2, TMSB15B, IFT46, TACR2, CGB2,
KLRF1, RXRB, WT1, NLE1, MSLN, TEKTL1, ALDH1A1, PIK3CB, SKOR2, H1-10, SMIM39, HOXB1, ERICH6B, LSM8, CALML6, SERTM2, ECI2, PIWIL3, DCTPP1, SCEL, CLEC2B, CFAP299, ACOT12, IFNL4, BTG4,
PCDHGA3, DRC7, DMP1, VWA3B, IL2RB, C3orf85, FNDC9, MUC5B, EFCAB3, ATOH7, MT4, DLG5, CCDC38, CLRN2, SPHKAP, CHRNA6, MRPS27, PCDHGB1, GIMAP5, NUPR1, SPATA31G1, MYCBP2, CD244, ATXN7L3, CACNA1S,
NTRK1, PHLDA2, PADI1, POLR2M, SST, STXBP5L, NXPE4, HES5, SLC13A2, UBL4B, HMX3, VWF, NOLC1, OLAH, SLC36A2, CXCL16, BCL2L13, TLR6, PDCL2, MAL, SLC25A45, ERVW-1, ASB10, FASTKD3, DACH1,
CCN5, FFAR4, PROCA1, CEP112, S100A3, FCGRT, RYK, NOX1, SPRR2D, GCM1, SLC26A1, NOTUM, CCR3, OLIG3, GCSAML, PCSK2, SPON1, LOC102724877, IGFL2, EPO, TAS2R41, TGM5, ECE2, LST1, JRKL,
KCNA2, EDF1, NUP160, FAP, PRL, PTPRC, DRC1, DHRS9, TNFSF10, DEFB108B, SHROOM1, LRTM2, MDFIC2, ARHGAP23, SUPT20HL1, RHOXF2, GPRASP3, LY96, ZNF366, VENTX, ABCA8, STRIT1, SERINC4, OR52I2, GJA3,
GPX6, HGD, APBB1IP, KCNMB3, PRDM16, CLEC2A, CCDC85B, CEP295NL, NEUROG3, OR52N1, MB21D2, DLL4

Silenced gene: NKAIN1
